BRD-A09828896_-666_MCF7_24.0_h_10.0_um
Homo sapiens, Harmonizome dataset LINCS L1000 CMAP Signatures of Differentially Expressed Genes for Small Molecules

Set type: small molecule perturbation
Association: gene-small molecule associations by differential expression of gene following small molecule perturbation
Measurement: gene expression by L1000 assay

Increased expression (28):
1060P11.3 ADAMDEC1 APOD AQP3 ASNS CHAC1 COL4A1 DDC DDIT4 DNAJC12 ELL2 GNG11 HMOX1 KCNJ2 MT1M MTUS1 NUPR1 OSBPL10 PCK2 PHGDH PSAT1 RHOBTB3 RPS4Y1 S100P SLC39A8
SNAI2 SRGN THBS1

Decreased expression (8):
- UCHL1 (ubiquitin C-terminal hydrolase L1)
- TNNT1 (troponin T1, slow skeletal type)
- ANO1 (anoctamin 1)
- JCHAIN (joining chain of multimeric IgA and IgM)
- ZIC1 (Zic family zinc finger 1)
- CSRP2 (cysteine and glycine rich protein 2)
- IGHM (immunoglobulin heavy constant mu)
- CDKN2A (cyclin dependent kinase inhibitor 2A)
